Organism: Homo sapiens
Source: Harmonizome dataset LINCS L1000 CMAP Signatures of Differentially Expressed Genes for Small Molecules
Set type: small molecule perturbation
Association: gene-small molecule associations by differential expression of gene following small molecule perturbation
Measurement: gene expression by L1000 assay

Increased expression (41):
MYH11, SPRY4, RGS4, RPS4Y1, KCNMA1, GDF15, GJA1, DNAJB6, GLUL, ZCCHC24, HERC5, EMX2, 1060P11.3, STAT1, ADAMTS1, NIBAN1, FGFR3, DKK1, SERPINE2, TAGLN, LRIG1, IFIT1, SERPINI1, SQSTM1, SERPINB2,
NUPR1, TCFL5, LAMP5, VCAM1, CALD1, RCAN2, TNFAIP8, KDM5D, GATM, MAP1B, PLPP3, SCGB2A1, NAV3, IGFBP7, VIM, PLA1A

Decreased expression (26):
ANXA1, ANXA3, CAPNS1, CAV2, CD55, CDA, CREG1, DAPK1, HMG20B, LAMB3, LPL, MXRA5, N4BP2L2, NR4A2, NRIP1, NRN1, OPN3, PRKCB, PXMP2, RAB5IF, SLC6A14, TCF7L2, TM4SF1, TNFRSF21, TSPAN13,
YBX3

Gene list: BRD-K03406345_azacitidine_MCF7_24_h_1.11_um
